# GSE178532 1 V 0 CISPLATIN HUMAN

Organism: Homo sapiens
Source: Enrichr library RummaGEO DrugPerturbations 2025
Set type: genes differentially expressed after treatment with a drug or compound
Resource: https://rummageo.com/

Up-regulated or higher (780):
RAB32, STXBP1, KLHDC3, PXMP4, SLC7A1, A4GALT, SPART, IKBIP, CDC42EP2, SREK1, CLMP, TNIP1, IFIT5, PDE10A, UBN1, NFKBIE, TRAF1, GLS2, FBXO17, HOXD1, NCAPG2, ADCY9, RRBP1, OXSR1, DYNLRB1,
SLC39A13, HYI, GSPT2, DPP9, ESYT1, TNFAIP1, RBL1, SMG6, GOLM1, ERLIN1, SIPA1, MXD4, RB1, BEX2, TNFRSF10B, CAPRIN2, ASXL1, TCTN2, DHDDS, MMP24OS, TES, GALNT15, SUSD1, PLP2, SPTBN1,
CWC15, NPAS2, STAM, PCYT1A, MYH9, TRAF3, ETV5, BCL2L1, GNA12, RBM3, CHRNB1, ANKRD33B, SLAIN1, LGALS1, FUT8, NDUFB8, DVL2, PIGY, VEGFC, NAGS, ZNF718, HEYL, PKM, TNIK, PHF19,
CMTM7, XAGE1A, SYNJ2, PRSS2, JHY, PTPRM, SLTM, USP19, POFUT1, NAMPT, NXPE3, ADGRE5, PTPN1, SNAI2, CAVIN1, ZC3H12C, C4BPB, GNG11, ARHGAP22, AIFM2, FMNL1, GPR68, INTS6L, FAM78B, IKBKE,
DDOST, SLC36A4, SLC12A7, MAP4K5, TJAP1, COL13A1, ROGDI, FAR1, RBPJ, PLCL2, EYA4, OPTN, NDP, PODXL, ZC2HC1A, SUPT6H, UNC13D, GAMT, BNIP3, CFAP46, NUDT16L1, GPX1, TPI1, ARMCX6, ACSS1,
PPP2R2C, POU2F2, HPCAL1, SMAD3, COL7A1, CRTAP, MGRN1, PITPNM2, DNMBP, MOB3A, STAMBPL1, HLA-DRB3, ARRDC4, NELFCD, MXRA7, FZD2, FURIN, MAP3K14, NCEH1, AFAP1, NFE2L3, TMEM245, B3GALT5, UBE2V1, CCRL2,
GFPT2, CDC42, ADAMTS9, VEZT, EDA, SPRY4, DNAH2, ABHD4, GSTP1, DCTD, SFXN3, PHLDA1, CNTNAP1, MAP1B, GPX3, PDCD6IP, AKR1C3, TFPI2, ZFYVE28, CHST10, CELSR3, ARL4C, TGFBR2, SHC1, PLAUR,
RAB9B, EXOSC10, ARSI, SVIL, PKN1, KAT2B, LFNG, RNF181, HSPA4L, SH2B3, ECHDC3, MUC5AC, ZNF212, FAT4, APBB1, ECE1, LDHB, STARD9, MARK3, NEK6, TTI1, PKN3, PRG2, RTRAF, SLC25A37,
GSDME, FOSL2, CAV2, ARMCX3, PLOD3, ABCC1, AFAP1L2, APBB2, PFAS, TENM3, CDCP1, HLA-DRB1, ITGA2, DOK1, SDCBP, SAMD4A, CDK6, RHOBTB3, TGFBR1, EIF4G1, POMT1, SERPINB9, KSR1, CD99, SP5,
TBC1D2, IFI27L2, WDR54, CARD19, HIC1, MICA, SLC29A1, CYP2U1, MED14, ZDHHC16, ZNF275, BSG, ANXA2, DHX34, MYOM2, UQCC1, TSC22D1, LPAR1, MEA1, ITM2C, HSD17B11, HBEGF, HTRA3, RHOA, ZC4H2,
GNG10, JCAD, CC2D2A, SLC16A3, TMX1, ACSL5, ARHGAP45, ACSL4, IMPDH2, RBM39, TSTD2, APMAP, TGIF2, CRMP1, KIF20B, MARVELD1, ABR, ESAM, COL6A1, DOCK4, CTNNA1, SDK1, ATP8B3, MYL9, SERF1B,
CCDC3, CGAS, PTPRG, PCNX4, LAMB3, PYURF, LPIN2, HEATR6, BAHCC1, TBL2, SHISA5, NFE2L1, CDH4, ENPP1, FAM107B, TUBB2A, KCNH8, GNB1, QSOX1, NRGN, ZMIZ1, BRD3OS, COL4A2, ZCCHC24, NELFB,
RAB34, AP1S2, FOXP4, GJA3, CORO1C, KANK2, TOR4A, MYDGF, SURF4, TNNC1, PAXIP1, FLII, TSPAN8, CMBL, MMS19, LAMC2, SNAPC1, ARL2, ANKRD29, SHC3, CACNA2D1, HLA-DRA, TGFA, GALNT11, TEX264,
GPAT2, PRSS23, TRIM36, MBIP, EGFL7, CLTC, PARP11, BMAL2, HMGA1, AP5B1, ETV4, TTC7B, UBE2Z, CPNE1, LHFPL6, EIF4H, CDH11, GABRE, FXR1, CEP250, CCDC8, TUBB6, LOXL2, SLC39A14, RUNX2,
SLC26A7, PDE4A, QSOX2, SLC39A10, LASP1, PAPSS2, SLCO1B3, SYDE1, RELB, FTL, MBOAT7, HM13, C3orf18, NAAA, AVPI1, NUAK1, RIN1, ZEB2, NFKBIA, SPATC1L, TOLLIP, RTL6, ABL1, UCKL1, EMC1,
EFHD2, PLAG1, SLC7A2, ELOVL6, CSF2RA, FGFRL1, TNNT1, ITPRIP, IGFBP4, SERPINH1, EXT1, COL4A1, ADAMTS12, ITPK1, ABHD17C, MAGED4, MAP3K15, ACO1, CTDNEP1, NFKB2, UGCG, TPST1, EPS8, RAC2, XRCC3,
GCNT2, RAPGEF1, MSRA, DPYSL3, PLEC, PML, TGFBR3, QRICH1, ST3GAL2, LDHA, EVC2, CPOX, SMARCA1, ACOT9, SDC3, ERRFI1, ERBIN, RIPOR1, CNKSR3, TMEM203, PCDHGA5, SH3BGRL3, EHD2, POGLUT3, SPTAN1,
TNFRSF19, PYGL, HOXD3, SLC43A3, BEX3, CTSL, MAP6, NIBAN2, RBMS3, MPRIP, TMEM171, DUSP4, FKBP1A, FADS2, PRDM5, MYH3, SERPINA1, SLC5A3, DNAJB5, IRS1, SLC2A1, FAM171A1, JPH1, STK40, GAS6,
MICAL2, BMP4, NUB1, KCTD5, SCARB1, EVC, GPAT3, NMT2, SLC12A4, PGAM4, EMP3, TOMM34, ADAMTS16, ALKBH5, IRAK2, HAS2, KLHL29, LRRK1, RGS20, TGFB1, CPNE7, OSBPL3, TIMP2, ADGRF5, CXCL1,
DCAF7, STK10, TCF12, PDGFC, MAP4, MORC4, MAGI1, STARD3NL, CPPED1, CXCL3, MICOS10-NBL1, PFKM, P3H1, UACA, PLEKHA2, RPL34, PDK2, CD68, VPS35L, HOXD4, LMLN, ROBO3, CLSTN1, LIMK1, CLDND1,
SMAD4, TSPAN4, CA13, FLNB, TRIM8, VIM, NRP1, COL27A1, BIRC3, ARHGEF10, EPHA2, FPR1, STMN3, C11orf68, PXK, RAMP1, RNASEK, SLC8B1, AP2B1, SMG8, EDIL3, FNBP1, GMPR, STOML1, TMEM248,
HMOX2, INPP1, PLBD2, TSPAN12, GPAT4, SPATS2L, DLC1, PARP4, HTRA1, MYLK, DCP1B, ZNF395, PFKFB3, MAP4K4, APBA2, OTULINL, PCDHB14, DCBLD2, TIMP1, H2BW2, CEP170, ZNF215, COASY, RAB22A, PRNP,
YEATS2, ENO1, KLC1, CTNNAL1, GSTZ1, ANO7, STEAP1, MT1E, FOXA2, MSANTD3, BCAT1, PLAC8, AGPAT1, CALB2, TUBB4B, CD83, BEND7, TIAM2, MAP7D1, PBDC1, HLA-DMB, CHMP5, SYS1, AMPD3, SP8,
SSH1, PRDX3, EREG, PLCD3, SERPINE2, ANTXR2, MYEF2, NMT1, DAB2IP, PNMA8A, CNIH3, PLIN3, SEC23A, SLC20A1, CHPF2, SLC40A1, CDPF1, ANKRD55, GNA15, LRRC61, HDGFL3, ADD1, AP1M1, ZHX3, CIBAR1,
NAIP, EBF4, CYB5R3, DENND3, PTPN21, TNFRSF10D, PHC2, PTGES2, PPARD, KIFC3, FAM167A, APBB1IP, ITGA3, ESD, DPYSL2, IL1RAPL1, SLIT2, DVL1, ADAM19, DDX24, G0S2, LTBP4, CRACR2A, PNMA1, PRKAG2,
GPR3, ARMCX1, MYBL1, HACD1, NT5C, NR2F2, GPC6, SLC17A9, ZBTB40, MAPK14, BRK1, POLG2, RASA3, ABCD4, ANKRD1, FOSL1, ARHGAP17, SMURF2, NECTIN3, LRRC8A, SMPDL3A, PRDM8, GLIPR1, TRIO, ANXA5,
SHOX2, IL32, BIN1, KYAT1, TMUB2, SH3GL1, NXN, NSD2, UAP1L1, HNRNPH1, ARIH2, CALHM2, FEZF1, EML1, GALNT2, CHST15, ECM1, WDR82, ETV1, C1QTNF5, DLK2, CHST11, HMGA2, PIH1D1, TRAM2,
ADAMTS15, STX2, PIP4K2B, PIP4P2, THBD, ADAMTSL1, DNAJB6, DPM2, GSTT2B, URM1, FSTL1, WIPF1, KCTD12, HEBP1, SLC2A6, ZNF266, AK1, ARF6, OTUB2, CUEDC1, CALM3, CAV1, STEAP2, GRIK4, PRICKLE2,
HEXIM1, RFTN1, ENO2, ARL10, PXMP2, CLCN4, SLC22A3, GIT2, BASP1, IGF2BP2, NBPF8, TOX2, TGM2, PXDN, SPRED1, PTPRR, AP2M1, ARAP3, MMP14, TNFRSF1A, CAVIN3, PKIA, ARHGAP19, STK33, RPL23A,
P4HA2, CLIP4, ERCC2, EPDR1, NCOR2, VEZF1, TRAM1L1, CAMK1, TRERF1, HS3ST1, TMEM43, FGFR1, APCDD1L, MSX2, ASPNAT, PTPRJ, PLAU, UBE3C, SATB2, IFITM2, PLXNA1, SLC25A30, PLEK2, MYADM, MUSK,
FAM3C, DNAJC25-GNG10, TADA3, MECOM, WDR1, TMEM64, CDC27, SGCB, SLC25A23, TMSB10, PFKP, ZNF500, RNF4, HLA-A, CIITA, GATA6, FZD7, CHN1, MOGAT2, GNAI2, MAP2K3, SCAMP4, ABLIM3, F8A1, TANGO6,
ITGB1, EIF3E, HLA-B, NAP1L1, ILK

Down-regulated or lower (686):
AAGAB, ABCB1, ABCD3, ABRACL, ACOT11, ACOT13, ADCK1, ADGRG1, ADGRL1, ADIPOR1, ADORA1, AGL, AGO1, AHCYL1, AIF1L, AIFM1, AK5, AKTIP, ALDH1A1, ALDH5A1, ALPK3, AMMECR1, AMOT, ANAPC16, ANK3,
AP1B1, AP1M2, APEX1, API5, ARAP2, ARGLU1, ARHGAP28, ARHGAP8, ARHGDIB, ARHGEF16, ARHGEF37, ARHGEF39, ARID1B, ARVCF, ASCC2, ASCC3, ASF1A, ASS1, ATAD2B, ATF4, ATG5, ATMIN, ATP1A4, ATP6V0A4, ATP6V1B1,
AUTS2, AVL9, AXIN2, B3GNT3, B4GALNT3, B4GALT4, BACE2, BAG1, BARX2, BCAM, BHLHE41, BICDL1, BICDL2, BMP7, BMP8A, BOLA2-SMG1P6, BRCC3, BRD7, BSPRY, BZW2, C1orf198, C2CD2, C9orf152, CADM4, CALML5,
CAMK2G, CAMK2N1, CAMSAP3, CAPN1, CAPRIN1, CASP8AP2, CASZ1, CC2D1A, CCDC160, CCDC18, CCDC33, CCDC34, CCDC6, CCNC, CCNG1, CCNYL1, CCZ1B, CD109, CD59, CD82, CDC16, CDC37, CDC42BPG, CDC42SE1, CDH15,
CDKN2B, CEBPA, CELSR2, CEP192, CERS4, CFAP298, CGN, CHCHD2, CHD4, CHEK2, CHMP1B, CHMP4C, CKMT1B, CLDN3, CLDN8, CLINT1, CMC4, CMYA5, CNIH2, CNKSR1, CNNM4, CNOT1, CNOT11, COL5A2, COMT,
COQ9, CRABP2, CRB3, CREBZF, CREG1, CRHR1, CRYBG1, CRYBG2, CSAG1, CSDE1, CTAGE8, CTSH, CXADR, CYP27A1, CYRIA, DAPL1, DARS2, DBI, DBNDD1, DCAF10, DCDC2, DDR1, DDX17, DEDD, DENND2D,
DGCR6L, DGKH, DHCR24, DHTKD1, DLX3, DNASE2, DNMT1, DOCK8, DPY30, DRAM2, DRC8, DSC3, DSPP, DSTN, DYRK1A, DZIP1, ECHDC1, EFCAB14, EGFR, EIF3L, ELOVL2, ELP4, EMD, EMP2, EN1,
ENAH, ENG, EOLA1, EPAS1, EPCAM, EPHA1, EPHB3, EPHX1, EPN3, EPPK1, EPS8L1, ERP27, ESRP2, EYA2, F11R, FA2H, FAF1, FAIM2, FAM110C, FAM174B, FAM184A, FAM20B, FAM3A, FAM50B, FAXC,
FBLN1, FBXL12, FBXO3, FBXO9, FDPS, FDX2, FGFR2, FHIP1A, FIG4, FLAD1, FLRT3, FOCAD, FOXRED2, FRMPD2, FUBP1, FUT9, GAB2, GABBR2, GABRA3, GALNT14, GALNT3, GAN, GAREM1, GAS1, GAS7,
GATA5, GATD3, GBA2, GCAT, GFOD1, GGA1, GGCT, GGPS1, GIPC1, GJA5, GJB3, GLYAT, GMDS, GMIP, GNAI3, GNAL, GOLGA8A, GOPC, GPC4, GPR27, GPT2, GRAMD2A, GREP1, GRHL1, GRHL2,
GRTP1, GSE1, GSK3B, GSR, GUCY1A1, GUCY1B1, GYG1, GYG2, H3-3B, HACD2, HADHB, HBS1L, HDAC2, HDDC2, HEATR3, HEBP2, HECA, HECW2, HENMT1, HIPK3, HMCES, HMGN1, HMGN3, HMMR, HOMER3,
HOOK1, HOOK2, HOXA1, HOXA10, HOXA3, HOXA4, HOXB7, HOXC10, HOXC11, HOXC12, HOXC13, HRNR, HSPA2, ICAM3, IDH1, IDH2, IFNAR2, IGFBP3, IGSF3, IL17RB, IL20RA, IMMP1L, INA, INAVA, INKA2,
INTS1, IPO13, IQCB1, IQCE, IRF6, IRX3, IRX5, IRX6, ITGB3BP, ITGB6, ITGB8, ITPKC, IVNS1ABP, JPH2, KCNC4, KCNN4, KCTD1, KCTD15, KITLG, KLF5, KLF8, KLK8, KMT5B, KRT18, KRT19,
KRT23, KRT8, KRT81, L3MBTL4, LAMA4, LAMP1, LARGE2, LDLR, LIMK2, LLGL2, LMO2, LMO4, LPCAT2, LRP11, LRP3, LRRC8D, LSM14A, LXN, LYNX1, LYRM2, MAB21L4, MACROD1, MACROH2A2, MAGEA12, MAL2,
MAN1A1, MAP3K5, MAP3K7, MAP7, MARCKSL1, MARS1, MAST2, MBD4, MBNL3, MC1R, MCM9, MEAF6, MEGF6, MGAT4A, MICALL1, MMACHC, MMADHC, MMP12, MMP15, MON1B, MPC1, MPP7, MPPE1, MPZL2, MRAS,
MRPL49, MRPS21, MRS2, MSI2, MTA3, MTAP, MTHFD2, MTUS2, MUC15, MVD, MYB, MYCBP, MYH14, MYL12A, MYL12B, MYO1D, MYO5B, MYO5C, MYORG, NAPG, NAXD, NBPF12, NBPF6, NCK2, NCOA1,
NDFIP2, NDUFAB1, NDUFC2, NDUFV2, NECTIN1, NEURL1B, NEURL3, NF2, NFYC, NHERF1, NHSL1, NHSL3, NLRP2, NLRX1, NMI, NOTCH3, NRIP1, NSDHL, NT5DC1, NTN4, NUDT21, NUPR2, NUS1, OBP2B, OSBP2,
OSTF1, OVGP1, OVOL2, OXCT1, PABPC1, PACSIN1, PALM3, PAX7, PCCA, PCDH7, PCDHA3, PCDHGB5, PDE5A, PDE7A, PDGFB, PDHX, PDIK1L, PDXDC1, PDXK, PEX13, PGBD5, PGLYRP4, PGRMC1, PHGDH, PHLDA3,
PICK1, PIGO, PIK3C2B, PIK3R1, PIK3R3, PIP4K2C, PITX1, PKP3, PLCG2, PLEKHA6, PLPP3, PLXDC2, PLXNB1, PMS2, PNISR, PNRC2, POU4F1, PPIC, PPIE, PPP1R14C, PPP1R7, PPP2R5A, PPP4R1, PPP4R3B, PPT1,
PRDM2, PREB, PREX1, PRKACB, PRKCA, PRKCH, PROM1, PROM2, PRRG4, PRSS16, PRSS22, PSD4, PSPH, PTGFRN, PTH2R, PTPN20, PTPRK, QRSL1, QSER1, RAB11FIP4, RAB12, RAB15, RAB17, RAB25, RAB3D,
RAB40B, RAB6B, RAP1GAP2, RARRES1, RARS2, RASEF, RASGEF1B, RBBP4, RBBP8NL, RBM26, RBM47, RBPMS, REEP1, REPS1, RERG, RGPD1, RHBDL2, RHOV, RHPN2, RIPOR2, RNASEH1, RNF115, RNF130, RNF38, ROBO1,
RPL9, RPS6KA2, RTKN, RTKN2, S100A14, S1PR3, SACK1F, SACK1H, SANBR, SAP30L, SC5D, SCARA3, SDR42E1, SEC61G, SEC63, SEMA3F, SEPTIN3, SEPTIN6, SERP1, SERPINA3, SESN3, SH3D19, SIM1, SLC12A2, SLC1A3,
SLC1A6, SLC20A2, SLC25A1, SLC35F6, SLC37A1, SLC44A2, SLC44A3, SLC45A3, SLC48A1, SLC5A6, SLC6A17, SLC6A9, SLFN11, SLX1A, SMAD1, SMARCA4, SMG7, SMPDL3B, SNX10, SP6, SPAST, SPDEF, SPIN4, SPINT1, SPIRE2,
SPTBN2, SRD5A1, SRP9, SSBP3, ST13, ST14, ST6GALNAC5, STARD10, STAT3, STC2, STEAP4, STK26, STRA6, STS, SULT1E1, SULT2B1, SUN3, SUSD2, SUSD4, SYBU, SYNE4, SYNGR1, SYT12, SYT7, TACSTD2,
TBC1D30, TBC1D7, TC2N, TECR, TEF, TESK1, TFAP2A, TFAP2C, THRB, TIA1, TJP3, TLE2, TLE3, TLE4, TLN1, TM9SF2, TMEM79, TMOD1, TMPRSS13, TMPRSS2, TNS1, TP53I11, TPBG, TPD52L1, TPMT,
TRABD2B, TRAPPC10, TRIM38, TRIM44, TRPV6, TSC22D3, TSPAN13, TTC9, TTLL7, TUBE1, TYK2, UBA5, UBAC2, UBE2J1, UBL4A, UBQLN4, UNC5B, UPF3A, USP18, USP25, VAV3, VDR, VOPP1, VPS9D1, WASF1,
WNK2, WNT4, WNT7B, WWOX, XPNPEP3, YARS1, YES1, ZBTB24, ZBTB7B, ZBTB7C, ZCCHC7, ZDHHC21, ZFP42, ZHX2, ZIC1, ZIC4, ZKSCAN2, ZMPSTE24, ZNF253, ZNF285, ZNF329, ZNF33B, ZNF568, ZNF599, ZNF608,
ZNF667, ZNF677, ZNF704, ZNF713, ZNF750, ZNF778, ZNF793, ZNF875, ZNHIT6, ZNRF1, ZNRF2

Study: GSE178532
